# SLC11A2

Organism: Homo sapiens
Source: CM4AI KOLF21J CRISPRi Gene Perturbation Atlas, Harmonizome

Up-regulated genes (195):
NKX2-5, ESPN, INO80, RFLNB, GPR62, NEU4, H3C3, ARL13A, MRLN, OR1M1, LCE1C, MS4A14, MUC17, LIX1, C7orf57, MYL12B, MYO1G, CRB1, MGAM2, CFAP45, ZCCHC7, SDC2, NNMT, CELF6, CDKN2A,
OR52K1, ARX, LAMB4, ACTB, DLX3, ZNF621, NTSR2, CCDC195, STOM, IL17REL, ATP13A5, OR2AJ1, LOC122455342, SP9, H1-3, GPR6, CCL3L3, H2BC3, AQP10, BEAN1, LIPJ, SP100, HK1, CA5A, LY6H,
PDIA2, ABCB9, SPNS3, SRPK3, FKBP1C, THBS2, TRPV6, ZCCHC12, DNMT3L, GLYR1, GJD2, BARX1, HYAL4, SLC26A4, ZACN, GFI1, HGFAC, GPT, PRR23A, BKGD, SLC36A3, HNRNPL, NAA80, IQCF1, GPX6,
SYT15B, ANKRD1, EZHIP, ABCF2, PCDHGA12, ISX, STAP1, GCSAM, PALMD, EPHB4, MGAT4C, H3C13, MME, LRRC15, HBZ, ALDH2, MFSD12, FNDC8, AMER3, LGALS7, FIGLA, SLC7A13, HLA-DQA2, SYS1, ART1,
SRSF4, SLAMF6, NOP56, PLPP4, UMOD, BATF, TSSK4, TRMT11, SLC22A16, CHMP4A, MAP3K15, ATP12A, AHSP, PNMA8B, GASK1B, GCGR, OR51L1, HIGD2A, GUCA1B, GPAT2, THTPA, IL36G, ZNF648, EAPP, KLHL33,
SPATA31H1, LYVE1, MEPE, MPDU1, CCDC177, CD8B, LGI1, VCL, CCL15, COXFA4L3, VSIG2, FLNB, GSTT2, ADGB, SH3TC1, KRT14, PVRIG, OVOL2, MISP, FANCB, ZNF479, CYP4A11, GATA6, CELA3B, CLMP,
FUCA2, CATIP, TAS2R10, MMP10, GPR146, VSX1, C9orf57, SCGN, SAMD11, SERPINC1, SPARC, RGCC, MTCL2, GALNT5, CASC3, ARMC7, TIGIT, AREG, MAP3K19, ROBO4, TCF21, RSPH10B, TRIM6, ABCD2, ADRA1B,
SDR16C5, TRIM29, SEC23B, DMP1, EDN3, MLC1, HS3ST6, PRSS21, ST8SIA5, PDPN, PCK1, DNAAF4, WT1, LILRA6, HAND1, EXOC3L4, KCNA5, ADGRF5, LOC124903372, AWAT1
